Organism: Homo sapiens
Source: Enrichr library Sciplex Drug Perturbation Signatures 2025
Set type: genes differentially expressed after treatment with a drug or compound
Resource: https://jaspar.elixir.no/

Up-regulated or higher (500):
ATF5, VAPA, SNX29, XPO1, MICU1, GPBP1, HELZ, KMT2C, BCAS2, FER, PSMA3, DEK, SBNO1, USP32, KLHL24, DIAPH3, P4HB, ESCO1, SMCHD1, KANSL1, ATXN2L, SLC38A2, CBFB, ERGIC2, LARP4,
EIF4G3, DENND4A, YTHDC1, PSAT1, TRA2A, NES, TBC1D15, BLOC1S6, CDC123, IQGAP1, COMT, NR3C1, ST13, ZNF638, LIMS1, ASCC1, MAP2K7, RBL1, RPL10A, DSCAM, NSD2, OGT, PNPLA8, ZCCHC8, FTL,
KIF13B, RBM15, PRKCA, POLK, ZNF451, SLC25A36, TAPT1, MYLIP, PSMD1, WAPL, RINT1, USP6NL, CDC42BPA, LPIN1, YWHAZ, PRKACB, ATAD2, SLC27A2, CAPZB, ACBD3, CHORDC1, IFRD1, RUNX1, ADAM17, EIF2S2,
CLIC4, SEL1L3, N4BP2L2, PTTG1IP, SAV1, ELOF1, HNRNPC, MBD5, PSMC2, ADGRE2, NECTIN2, CEP76, ZNF800, ZSWIM6, MIER1, PHF14, BICD1, EXO1, WDR26, SHTN1, TRIT1, RAP1B, ARID1B, CREM, TOX4,
NEMF, RAPGEF2, BACH2, PRPF40A, TBK1, PTK2, SLC7A5, MLLT10, SSBP3, PCDHB16, DDI2, OSBPL9, OTUD7B, GARRE1, ZBTB43, MAP4K5, ATP11B, ERC1, SLC9D1, PPP2CB, ZBTB21, ARL8B, HDAC4, TANGO2, NCKAP1,
HMGCR, PKN2, ATF7IP, RPL37A, PSEN1, MOSMO, GPR107, SORBS1, CAP1, BCAP29, VPS41, NT5C2, LIN54, KDELR1, TSC22D2, PLD3, FNBP4, TXN2, CCNT2, CRY1, CROCC, TRPM7, SERTAD2, QRICH1, ANXA2,
CTNNA1, UBE2H, FUBP3, GOLPH3, MGAT5, SEC22C, BRD4, EIF3B, HSPA9, STAU2, CALU, RAB3GAP1, SESN2, VPS53, DNAJC8, MARF1, DHX36, PIK3CA, CPEB4, EMSY, CDK5RAP2, ATF6, NUMBL, RNF2, CAPN2,
ACLY, SPIRE1, STX12, AAK1, FN1, PIP4K2A, MAP1B, AGPS, RPS18, RO60, CTDSPL2, DNAJC9, NT5DC3, NEDD4L, TMEM131, RTTN, RPS9, DDIT3, GDNF, OCIAD1, WARS1, PRRC2B, BRCA1, SLC16A1, RPS17,
AARS1, CHD1, GALNT10, PI4KA, CREBRF, DSG2, KPNA6, BTBD7, YLPM1, LRRC41, ERI1, SLC25A33, WTAP, KDM6A, CTTN, SSH2, HNRNPD, UGGT2, USP14, PSME4, TNPO3, SNX9, DOCK8, SLC7A1, SLC3A2,
DCAF6, TMBIM6, RAB11FIP1, SPAG9, FBXL13, BTG1, ZNF367, ASH1L, EIF4G2, CLASRP, ASAP1, LATS1, XPO7, RTN4, MKLN1, CNOT4, SARS2, RAB3GAP2, YY1, TCF7L2, SCAF8, RPLP1, MACO1, MARCHF7, CLIC1,
SLA2, VIM, ZNF592, SEM1, ARID1A, DROSHA, METAP1, KIAA0232, PCF11, FAM53C, NPAT, MIDN, GRB2, MXD1, WNK1, MBTD1, RAD21, YARS1, RLF, PHKB, CCZ1B, TNFRSF10B, PACSIN2, RAB10, SFTPA2,
FAM20B, VPS13D, UBC, ZC3HAV1, RAD18, GPR75-ASB3, RTN3, ACSL3, RFX7, FLVCR1, TCERG1, SPTBN1, NAP1L1, SP100, SETD5, TXNDC12, MAPK6, CD58, NPC1, SRBD1, BAZ1A, SCAF1, ATP13A3, CSNK2A2, JUN,
DST, ANAPC5, MYO18B, RAB5A, TAF15, SFPQ, GART, SMU1, CPSF6, RBM39, CTNNAL1, TLK1, RPRD1A, FOXRED2, HEXB, RAI14, NAA25, SF3B3, FBXL17, RHOQ, REV3L, PRPF6, KIF1B, MED15, SCAF4,
CLIP1, GOSR1, FOSL1, RIOK3, UBXN7, RSL24D1, STX3, SUPT6H, CREBBP, FUBP1, TAB2, CTSB, WIPF2, PKM, CR1L, TRIM44, RAB7A, PPP4R3B, CPQ, PPP2R2D, SLC25A21, TRIM56, PIAS2, RPL23A, GPAT3,
KNL1, ARID3A, TFPI, NAMPT, ZCCHC7, DPM1, SOAT2, RPL35A, GFPT1, FDPS, RPS6KA3, SEC24A, HLCS, ARHGEF2, OSBPL8, SEC31A, MFN1, CRKL, CAVIN1, PUM1, TUSC3, KCMF1, PTPN4, INTS6, AFF1,
NUP153, TASOR2, NCAPG2, JPT1, ZNF644, DLAT, SLC25A37, ACVR1, LASP1, POLR2B, RNF11, SREBF2, RHEB, WAC, FTH1, LTBP1, PTGES3, TMEM59, PTP4A2, NCBP3, RTCB, TARS1, KMT2E, PHGDH, HERC1,
U2SURP, KDM2A, NF1, CSNK1A1, TAOK3, USP53, RAB18, ATP6V1H, EIF5, SQSTM1, KAT2B, GNGT1, PSMB7, RALA, LMNA, RBM33, EPG5, COPB1, GCLM, TPM4, E2F6, TIMP1, SLC7A11, SEPTIN6, SLCO2B1,
BCAT1, YWHAE, PELI1, XRN1, TNPO2, MAP4, TRPC4AP, SACK1A, PSMD14, NFAT5, NIBAN1, BZW2, GLYR1, EPB41, NIPBL, RPS15, EPRS1, FBXO31, MMS22L, AGO3, TXNRD1, KIF5A, ARIH1, PSMD12, RAPGEF1,
JMJD1C, SCAF11, PRAME, COG5, CLCN3, BRIP1, NR1D2, HIPK2, PITHD1, GPATCH2L, STK38, CA8, NSUN4, PCSK6, DCUN1D4, IARS1, KIAA1958, HNRNPR, ANAPC16, ZNF195, MARCHF6, PHIP, AKT2, PSMB1, TTL,
CDC45, TRRAP, AFF4, UBAP2, FOXN2, NSD3, GTSF1, C5AR1, CARS1, PPP1R12A, USP34, NUMB, GPCPD1, PIAS1, CSPP1, UBE2B, STON2, ANO6, INO80, RPS12, CBX5, TMED10, MED13, GPBP1L1, UBE3C

Down-regulated or lower (500):
MTREX, FUCA2, ST8SIA6, RPL29, TUBB, RABGAP1L, ERGIC1, PTPRC, BICRAL, CENPP, ZNF280B, PUM3, MDN1, TAF3, PACS1, PDIA4, FARS2, ACTN4, MAP4K4, PHC3, ZNF431, MEF2C, SLC25A5, GATAD2B, ASCC3,
NUCKS1, TNRC18, AGAP1, KPNB1, IKBKB, DNAJC1, HSPA5, ZEB2, AK2, PTPRS, TPST2, CRADD, MYB, ENOSF1, DIAPH1, JARID2, MOB3B, TRAPPC8, COMMD1, NUDT5, PHF19, PRKRIP1, PTPRA, TMEM165, SCFD2,
SAP130, CALN1, UBB, FOXJ3, BMP2K, YES1, STAU1, SCARB1, KHSRP, ZNRF3, EEA1, PDPK1, KIAA0319L, ANKRD28, ATP5MC3, EGFL7, LDLR, RBMX, CAMKMT, WDPCP, TRAF3, PAN3, RPLP0, WASF2, GMPR,
LRBA, SPTBN2, E2F3, HS2ST1, SOS1, TPM3, BRI3BP, COMMD10, TBC1D14, PPP2R5C, TSPAN14, LRSAM1, MDH2, SRRM2, R3HDM1, TRAPPC9, MKI67, SCN9A, CMC1, TYW1, FAM171A1, SLC2A3, KLHDC10, EIF2B3, PHTF2,
IL10RB, UBR4, RSL1D1, FAM178B, SUMF2, ST6GAL1, CHD4, SLC6A6, MINDY2, FAF1, JAK1, SCFD1, FYB1, LARP4B, MAPK1, PCED1B, RRP1B, DCHS2, ATXN2, GPC5, RAB31, FOXP1, GEMIN5, BCL2L1, LMBR1,
IMMP2L, CMTM4, LDHA, EYA3, HSPG2, PITRM1, MSI2, NSUN2, TTC28, RBBP4, GIT2, ENO1, PPM1F, CNKSR3, GLUL, FUT8, CBFA2T3, CCM2, BLTP2, CLOCK, INTS9, NOL9, AP3D1, NUP155, OPA3,
TET3, MACC1, ANTXR2, N4BP1, DENND1A, DNAJC7, SLC39A11, FAM222B, KATNBL1, HDAC7, HSP90B1, NFATC3, UBA52, ZMYND8, GATA1, TNRC6B, HSP90AA1, PARP1, ADARB1, BCL2L13, LUC7L, PRMT3, TTC7B, BAZ1B, PIEZO1,
CHID1, RBM20, MTHFD1L, SOS2, PSMA1, CENPF, PTH2R, PICALM, RPAP2, EXOC4, PIK3CB, GNPDA1, SPC24, TFRC, ARID2, ADGRV1, RERE, MARCHF3, BSG, PAXIP1, TCP1, RPL32, TSLIG1, BAZ2B, RFWD3,
MAML2, AOPEP, ANK3, COP1, SLC11A2, SEPTIN11, BCAS3, CTBP2, TSEN2, PPIB, CNTNAP2, CCDC57, EIPR1, MLXIP, IGF2BP2, TMEM108, PSMD5, ICE1, MGME1, UGGT1, CALR, BRWD1, ZFYVE28, QSER1, ZRANB3,
H3-3B, NLK, STXBP5, PEX14, UBE2G1, CCT3, PRKDC, CIP2A, MRPS31, SLC25A13, RUFY1, MATR3, SPTLC2, PLCL1, RIPOR3, DLK1, CSMD1, ARHGAP18, EXOC3L2, TET1, ELOVL6, MON2, CCDC91, HIP1, BICD2,
CPED1, ZNF627, ADD3, KCNQ5, MBNL1, OXNAD1, UBE2Z, ATP5F1B, SGMS1, TMEM209, DNM2, RAB33B, URB1, LDHB, ATAD5, CCAR1, ZYG11A, PMM2, MSN, KTN1, WDR12, CADM2, FHIT, MTR, BCR,
CLTCL1, FAF2, LRP8, ZFR, ZNF394, TUBB4B, GBE1, SOX5, TAOK1, PNPT1, GNB1, METTL8, ZCCHC14, PNKP, GALNT5, P2RX1, GSK3B, PTPN7, RNF169, RBM19, GATA3, NSRP1, SEMA3A, GRAP2, ACACA,
FANCI, GATA2, ENPP3, ABCA7, VWDE, ICE2, PSPH, FLNA, NSMCE2, MYO3B, KIF2A, MYO1D, CDK19, ZHX3, FRS2, PCM1, TEX2, SORT1, PDIA5, SLC2A13, ENOX2, BTBD2, TNFAIP8, HSPD1, CPSF3,
RHOBTB3, PARD3, DDX46, CTSC, AMOTL1, KAZN, UBAC1, XPR1, FBXW8, KRT8, CCNY, KDM5B, MUSK, RSF1, ESRRB, SREBF1, MAP3K5, CMIP, PTMA, ZNF217, SRRM1, UBE3D, PPP1R9B, ATP6V0A2, GABRG3,
SIK3, SUPT16H, ELAPOR2, H2BC8, NCAM2, RPL27A, GNAQ, SMC1A, ST3GAL3, BCOR, NMU, ESD, PRKAR1B, RASSF3, GMDS, EVL, SRPK2, SIPA1L3, THADA, TBX18, ZMYM4, RPL9, MTMR12, TNFRSF10A, NSD1,
DARS1, TUBGCP5, ADGRB3, ZDHHC14, RPL35, TRAP1, PRKCB, POLR1B, HSPB1, GANAB, ALDH1A2, MACF1, SNRPD2, SCAI, KIF13A, RICTOR, ST3GAL2, RORA, TAF2, HDAC8, CHST11, RCC1L, SLC6A8, COA1, EPB41L2,
SLC19A1, TTC17, ANK1, GIPR, SMYD3, FAM13A, HDGF, ADAMTS3, GAPDH, PLCB1, GSE1, NAV1, ASPM, RPL19, TPD52L1, LIN28B, GULP1, HNRNPLL, MEIS2, ARL15, TPI1, NDC1, ZNF292, IQGAP2, NUP210,
POTEF, SLC30A5, TMEM131L, LRRC8B, KCNK1, CCT5, LEPROT, YIF1B, BPTF, PFKFB4, TGFB1, ATXN3, MBOAT2, EHMT1, RPN2, ZNF609, ARFGEF2, GGA1, DOCK11, QTMAN, TPR, VOPP1, ABHD2, AFDN, ESR1,
DEAF1, CASP8AP2, LYN, WDR4, CEP85L, APBA2, DNAJC5, ELP6, ZFPM2, DBT, SLC25A42, PRELID2, VARS1, MYO18A, ITFG1, ARHGAP6, TIAM2, CLSTN1, PUS7, RBFOX2, NUFIP2, SMG7, SRMS, LSM14A, AKR1A1,
TOP2A, CAPZA1, GTF2IRD1, MAPK14, NFIA, UNC13B, SEMA4B, AKAP9, PKP4, MCM9, AIG1, NCOR2, CANX, CUX1, ARB2A, RUFY2, OSBPL3, WWC2, ATF7IP2, CNNM2, HEATR1, EXOC6, KRT19, WWOX, STAT5A

Gene list: K562 YM155 100NM 24H
